# Proglumide-1125 mg/kg in CMC-Rat-Liver-3d

Organism: Rattus norvegicus
Source: Enrichr library DrugMatrix
Set type: genes differentially expressed in rat or human cells and tissues after a compound
Resource: https://ntp.niehs.nih.gov/drugmatrix/

Up-regulated or higher (277):
Abcb11, Abhd2, Acaa2, Acad8, Acadl, Acads, Acadvl, Acsl1, Acsl4, Actl6a, Akr1d1, Alad, Amacr, Amfr, Ammecr1l, Apoa5, Arhgap21, Arid1a, Asgr2, Tat, Atp1b1, Atp5mc2, Atp6v0b, Avpr1a, Azgp1,
Baat, Bach1, Bnip3l, C1qa, C9, Ccdc126, Cd302, Cdc50a, Cdip1, Cdkn1a, Cdo1, Cebpa, Ces1c, Ces1e, Cfap20, Chka, Cisd1, Clec4f, Cmbl, Commd6, Cops4, Cox18, Cpt1a, Crem, Csad,
Ctsl, Cul3, Cxcl12, Cxcl9, Cyp2a2, Cyp2c22, Cyp2c6, Cyp3a18, Cyp51, Cyp7a1, Ddc, Diaph1, Dnajc15, Dnase1l3, Dpp4, Dram2, Dus1l, Echdc2, Echs1, Egfr, Eif2s1, Eif2s2, Eif4a1, Eif5, Emc2,
Emc3, Enc1, Enpp2, Ephx1, Ephx2, Fabp1, Fam98a, Fbxw5, Fcgrt, Fcna, Fetub, Fgb, Fkbp11, Flna, Fmo3, Furin, Gbe1, Gc, Gck, Gckr, Glod5, Grhpr, Gsta2, Gstm1, H1f0,
Hacl1, Hao2, Herpud1, Hmga2, Hrg, Hsd17b2, HSD3B, Ier2, Itm2c, Itpa, Ivns1abp, Kat2b, Kdelr1, Khk, Klf9, Kmt2b, Ldhd, Lhpp, LOC100125365, LOC302085, Lrp1, Ltap1, Lurap1l, Macrod1, Map2k5,
Map4k3, Mat1a, Mat2b, Mdfic, Mfsd2a, Mgat2, Mgat4b, Mgmt, Mrpl14, Mrpl16, Mrpl28, Mrpl32, Mrpl9, Mtarc2, Myadm, Napa, Naxd, Naxe, Ndufb8, Nek7, Nit2, Nlgn2, Nob1, Nop9, Nr1h4,
Nrbp2, Nrep, Ntmt1, Nudt16l1, Nudt4, Pbld1, Pck1, Pecr, Pfdn1, Pfdn5, Pfkfb1, Pgcka1, Phb2, Pigu, Pitpnb, Pkdcc, Plekhf1, Pmpca, Pnpt1, Polg2, Pon1, Popdc2, Ppa1, Ppcs, Ppp1cc,
Prodh2, Prph, Psmb10, Psmb3, Psmb7, Psmc2, Psmd12, Psmd2, Psme1, Psme4, Puf60, Pxmp4, Rarres2, Rbis, Retreg1, Retsat, Rfc1, RGD1309362, RGD1563521, Rhoa, Rnf128, Rnf139, Rnls, Rpl12, Rpl39,
Rpl6, Rps10, Rps15, Rps17, Rps3a, Samm50, Sar1b, Sdf2l1, Sdhb, Sds, Sec22b, Selenof, Serpina10, Serpina3m, Serpina3n, Serping1, Slc10a1, Slc17a5, Slc22a1, Slc22a7, Slc25a25, Slc27a2, Slc38a2, Slco2b1, Sparc,
St3gal6, Stac3, Stau1, Stt3b, Stx5, SULT1C1, Sult1e1, Swi5, Tacr1, Tbca, Tent4b, Timm10, Timm13, Tm9sf2, Tmbim6, Tmed7, Tmed9, Tmem134, Tmem223, Tmem256, Tmem50a, Tnfrsf1a, Tob2, Tpt1, Trap1,
Trappc6a, Trpm7, Tsku, Tst, Ttn, Txn1, Txndc15, Tyrobp, Ube2b, Ube2r2, Ubl3, Ugt2b15, Urod, Use1, Uso1, Usp3, Vmp1, Wdr12, Wfdc2, Wtap, Yipf1, Yrdc, Ythdf1, Ywhag, Zdhhc16,
Zfand6, Zfp354a

Down-regulated or lower (323):
Uqcrc2, Aadat, Ndufb7, Kcna2, Ei24, Tspan31, Psma1, Tmem14c, Acadm, Gsap, Fads1, Rnase4, Osgin1, Ssna1, Mxd4, Cox5a, Fem1b, Slc34a2, Acy1, Psma4, Esd, Atp5po, Ehhadh, Bcap31, Srd5a1,
Rps8, Gcgr, Gchfr, Pacc1, Pgam1, Acly, Hspa5, Nipsnap1, LOC120102456, Dusp11, Selenow, Gabarap, Wbp1l, Gnmt, Ccdc47, Secisbp2l, Acox1, Sult1a1, Hsd17b12, Smim14, Zfyve21, Glul, Ptpn11, Selenop, Akap4,
Prdx2, Pemt, Inmt, Cideb, C1h19orf12, Atp5f1d, Arf4, Dcxr, Cyp2e1, Rpl10a, Mrpl18, Cops9, Nptxr, Acox2, Upb1, Kmo, Rdh7, Vtn, Chpt1, Mtarc1, Cfi, Tmem97, Btf3, Lrpprc, Ang,
Gclc, Ndufs6, Ndufv2, Plpbp, Park7, Pgrmc1, Pts, Cyp4f6, C4bpb, Tsc22d1, G6pc1, Sts, Tmt1a, Pah, Sub1, Pgrmc2, Icam1, Apoa1, Psenen, Eci3, Ankrd46, Cd63, Tm4sf4, Nr1h3, Calm2,
Vdac3, C1s, Isca2, C2, Nqo1, Dynlt3, Dpys, Adtrp, Taldo1, Cp, Fam162a, Rps11, Snrnp25, Cyp1a2, Itih4, Shfl, Cxxc5, Acsl5, Rfk, Immt, Kank1, Rpsa, Proc, Lman1, Ldha,
Chordc1, Tmem150a, Src, Mtch2, Agpat2, Hsbp1, Vegfa, Sec11a, Plbd2, Hmgn1, Dmgdh, Grpel1, Itih3, Ubqln1, Bkgd, Mdh2, Tmem205, Etfb, Prodh1, Prelid1, Orm1, Rps5, Msmo1, Fh, Tmem183a,
LOC120101643, Mrfap1, Pon2, Ca3, Pabir1, Adhfe1, Rack1, UGT1A6, Creld2, Tram1, Mpnd, Ppp1r3c, Dusp3, Pnp, Gstt3, Apoc1, C5h1orf210, Slc22a18, Ahcy, As3mt, Serpina3c, Tmem254, Cyp2c11, Tubb4b, Mbl1,
Smpd1, Id2, Pdk2, Adi1, Nudt7, Sec11c, Mgst1, Cd14, Urah, Hspe1, Eif5b-ps1, C3, Timm23, Vdac2, Uqcrh, Cyb5a, Clp1, Ivd, Anpep, Havcr1, S100a16, Enpp3, Acss2, Cyp3a23-3a1, Cisd3,
Cdh1, Depp1, Fth1, Clu, Atp5pb, Adh1c, Psmc5, Gda, Pgk1, Nipsnap3a, Tmem176a, Hibadh, Manf, Dnajc3, Cops2, Pigr, Alb, Sigmar1, Rpl10, Rpl29, Ninj1, RGD1565157, Rps20, Akr1c14, Cltc,
Rnf130, Hspa8, Nnt, Aifm1, C18h18orf32, Ndfip1, G0s2, Gucy1b2, Apcs, Lamtor2, Eef1b2, Eif3g, Ebpl, Gsta3, Clta, Plbd1, Ldhal1, Fasn, Atp5f1a, Sult2a1, Tfrc, Rps19, Snw1, Prdx1, Sdhd,
Sc5d, Pttg1ip, Dgat2, Il33, Ppif, Snx3, Fbxo9, Gls2, Pmvk, Sod1, Nomo1, Krcc1, Rcbtb2, Oaf, Mrps35, Dnajc8, Fez2, Dhtkd1, Scp2, Cycs, Cth, Zfp36l1, Hprt1, Apoe, Insig2,
Pcbp1, C1qb, Atp5mf, Ccl6, Hadh, Dstn, Fmo5, Sdf4, Rpl32, Rab5if, Lipc, Hp, Ndufb5, Os9, Pxmp2, Ran, Ftcd, Cdc42, Atp5f1c, Commd9, Ugp2, Rnasek, Canx, Gys2, Cpb2,
Rbp1, C13h1orf115, Cbs, Serpind1, Atp5mc1, Rnf5, Maob, Selenoi, Apoa2, RGD1564906, Sypl1, Hal, Bud31, Aldh3a2, Adss2, Decr1, Ndufb10, Ugdh, Atp5mc3, Nfe2l2, Nsdhl, Haao, Rpl23
